Organism: Homo sapiens
Source: Harmonizome dataset Tahoe Therapeutics Tahoe 100M Perturbation Atlas
Set type: drug perturbation
Association: gene-drug perturbation associations by differential expression of gene following drug perturbation
Measurement: gene expression by RNA-seq

Increased expression (100):
LMO7, EXT1, SPTBN1, SMAD3, RNF213, GCLC, INTS6, AKAP13, ZSWIM6, SIPA1L2, LCN2, CYP3A5, PPP1R15A, ERN1, MACC1, FAT1, HKDC1, DST, EFNB2, PDZD8, ELOF1, MCU, KYNU, SERINC5, SYNE2,
MYO5B, IFNGR1, FNIP2, MYO1E, DSCAM, CTNNA1, ALCAM, LIMA1, NFAT5, HIVEP2, TMC5, HSP90AA1, PLSCR2, DSPP, MYH9, DPP4, DIAPH1, GULP1, TSC22D1, USP54, MGAT5, DIP2B, RPL19, SLC2A1, TRIM2,
LURAP1L, SIK3, SPTAN1, SEPTIN9, DNAJC15, LPP, RFFL, SOX9, CATSPERB, PHF3, HSP90AB1, POF1B, TMEM65, ETV6, B4GALT5, ITGA2, ZHX2, HNRNPA1, CRIM1, YAP1, SHB, MLPH, ARIH1, TJP1, MX1,
DNAJC3, PERP, KLF5, TM9SF2, IFIT1, DUSP10, APLP2, ARGLU1, TNFRSF21, TNFAIP3, FZR1, TOX3, CEMIP2, RND3, MBNL2, SFTPA2, PDLIM5, ATP1B1, C6orf132, NCEH1, DUSP16, CTSB, ANXA2, RPL7, IGF2BP2

Decreased expression (100):
- HSP90B1 (heat shock protein 90 beta family member 1)
- TPT1 (tumor protein, translationally-controlled 1)
- ZMYND8 (zinc finger MYND-type containing 8)
- BTBD9 (BTB domain containing 9)
- CHST11 (carbohydrate sulfotransferase 11)
- PTMA (prothymosin alpha)
- HLA-B (major histocompatibility complex, class I, B)
- HSPA5 (heat shock protein family A (Hsp70) member 5)
- TXNIP (thioredoxin interacting protein)
- GAPDH (glyceraldehyde-3-phosphate dehydrogenase)
- H1-0 (H1.0 linker histone)
- LYZ (lysozyme)
- P4HA1 (prolyl 4-hydroxylase subunit alpha 1)
- SNTB1 (syntrophin beta 1)
- PDIA3 (protein disulfide isomerase family A member 3)
- EGR1 (early growth response 1)
- WSB1 (WD repeat and SOCS box containing 1)
- ITGA6 (integrin subunit alpha 6)
- PTEN (phosphatase and tensin homolog)
- CCNL1 (cyclin L1)
- RNF149 (ring finger protein 149)
- RBM39 (RNA binding motif protein 39)
- WDR45B (WD repeat domain 45B)
- EZR (ezrin)
- ELF3 (E74 like ETS transcription factor 3)
- UBR2 (ubiquitin protein ligase E3 component n-recognin 2)
- NDRG1 (N-myc downstream regulated 1)
- XAF1 (XIAP associated factor 1)
- DIAPH3 (diaphanous related formin 3)
- TOP2A (DNA topoisomerase II alpha)
- PAN3 (poly(A) specific ribonuclease subunit PAN3)
- AP3B1 (adaptor related protein complex 3 subunit beta 1)
- RPS6 (ribosomal protein S6)
- NAMPT (nicotinamide phosphoribosyltransferase)
- FUT8 (fucosyltransferase 8)
- ZMYM2 (zinc finger MYM-type containing 2)
- RPL35A (ribosomal protein L35a)
- RUNX1 (RUNX family transcription factor 1)
- ZKSCAN1 (zinc finger with KRAB and SCAN domains 1)
- GMDS (GDP-mannose 4,6-dehydratase)
- SLC38A1 (solute carrier family 38 member 1)
- NPSR1 (neuropeptide S receptor 1)
- MKI67 (marker of proliferation Ki-67)
- ZDHHC20 (zDHHC palmitoyltransferase 20)
- RNF43 (ring finger protein 43)
- GNAS (GNAS complex locus)
- PCK1 (phosphoenolpyruvate carboxykinase 1)
- PATJ (PATJ crumbs cell polarity complex component)
- NT5C3A (5'-nucleotidase, cytosolic IIIA)
- AHI1 (Abelson helper integration site 1)
- SREBF2 (sterol regulatory element binding transcription factor 2)
- BRCA2 (BRCA2 DNA repair associated)
- DLG1 (discs large MAGUK scaffold protein 1)
- GFPT1 (glutamine--fructose-6-phosphate transaminase 1)
- RBPJ (recombination signal binding protein for immunoglobulin kappa J region)
- ACBD3 (acyl-CoA binding domain containing 3)
- NKD1 (NKD inhibitor of Wnt signaling pathway 1)
- UBE2D3 (ubiquitin conjugating enzyme E2 D3)
- SCD (stearoyl-CoA desaturase)
- CDC42BPA (CDC42 binding protein kinase alpha)
- TMSB10 (thymosin beta 10)
- AHNAK (AHNAK nucleoprotein)
- NUCKS1 (nuclear casein kinase and cyclin dependent kinase substrate 1)
- TPM4 (tropomyosin 4)
- TMPRSS4 (transmembrane serine protease 4)
- RHOBTB3 (Rho related BTB domain containing 3)
- FOS (Fos proto-oncogene, AP-1 transcription factor subunit)
- GOLGA4 (golgin A4)
- LOC102724023 (glutamine amidotransferase class 1 domain containing 3B)
- NPEPPS (aminopeptidase puromycin sensitive)
- NF1 (neurofibromin 1)
- TNS4 (tensin 4)
- MORF4L2 (mortality factor 4 like 2)
- YWHAZ (tyrosine 3-monooxygenase/tryptophan 5-monooxygenase activation protein zeta)
- ASH1L (ASH1 like histone lysine methyltransferase)
- GRK3 (G protein-coupled receptor kinase 3)
- RPL34 (ribosomal protein L34)
- RAB1A (RAB1A, member RAS oncogene family)
- PLA2G2A (phospholipase A2 group IIA)
- TAOK3 (TAO kinase 3)
- POLR2A (RNA polymerase II subunit A)
- RAD51B (RAD51 paralog B)
- VOPP1 (VOPP1 WW domain binding protein)
- ITPKC (inositol-trisphosphate 3-kinase C)
- ATP2C2 (ATPase secretory pathway Ca2+ transporting 2)
- HMGB1 (high mobility group box 1)
- H3-3B (H3.3 histone B)
- TTC3 (tetratricopeptide repeat domain 3)
- CPEB4 (cytoplasmic polyadenylation element binding protein 4)
- NCOR1 (nuclear receptor corepressor 1)
- SQSTM1 (sequestosome 1)
- USP3 (ubiquitin specific peptidase 3)
- CALU (calumenin)
- RAB11FIP1 (RAB11 family interacting protein 1)
- WASF2 (WASP family member 2)
- FOSL1 (FOS like 1, AP-1 transcription factor subunit)
- RPS24 (ribosomal protein S24)
- MXD1 (MAX dimerization protein 1)
- PLAUR (plasminogen activator, urokinase receptor)
- SBF2 (SET binding factor 2)

Gene set: Dabrafenib_COLO 205
Dabrafenib perturbation in COLO 205 cell line (Tahoe Therapeutics)
